# MCF7 FLLL32 1ΜM 24H

Organism: Homo sapiens
Source: Enrichr library Sciplex Drug Perturbation Signatures 2025
Set type: genes differentially expressed after treatment with a drug or compound
Resource: https://jaspar.elixir.no/

Up-regulated or higher (499):
TANK APRT CNOT10 ATP5F1E BAIAP2L1 VTA1 PHGDH SPOPL ANKIB1 USP32 CST3 MYO1E USP3 SLC30A5 PDIA5 KLHL36 CD151 RPSA ADAM15 RAD23B ERBB3 MGAT5 EEF1A1 SURF4 FBXW4
FOXM1 RC3H2 SECISBP2 MTHFD1L CELF1 PEX14 DHCR7 NPM1 CDR2 CUL1 RAP2C TNRC18 RPL30 CCNY ERMP1 TNRC6A LCOR RPL8 DYNC1LI2 POLR2L BRCA2 DAG1 IDE H3-3B OSBPL10
RDX SET GNG12 NECTIN2 CDK4 UPF3A YWHAG UBA2 NUCB1 FLNB OSBPL8 DIAPH3 KPNA4 NAT8 TMEM59 POTEF SMURF2 ST8SIA4 FOXA1 RPL28 RPL21 TRAPPC12 ZNF429 HACL2 RHOBTB3
FYCO1 RPL35A ITPA STK4 IGFBP2 PLCB1 ACTG1 SCAMP2 KTN1 PDXK LRPPRC MB21D2 SIDT1 MBOAT7 TCFL5 PSMD11 UBE2H RPL12 ENOX2 RBM3 SNX4 IP6K1 ZMPSTE24 TRIM44 INPP4B
RPS27 SHTN1 NOL11 ENO1 MAN2A1 SKIC3 PPP6R3 FLNA TBL1XR1 SNRPD3 NR3C1 ZFAND3 PRKDC PXDN SMG1 EPRS1 MAPKAP1 RARS2 SEPTIN9 RPLP0 EMB ZNF142 BICD1 GSK3B RPS5
TUBB DCTN1 NAPEPLD PRR14L TUBD1 ASPM GAPDH AKT1S1 ITM2B CYB561 RPL7 HIGD2A IARS1 PPDPF ENAH KMT2A PMVK ASAP1 RPS15 TTC39B UBA52 ETFA IQSEC1 ZNF644 PCSK6
CCDC137 MAP7D3 TSEN2 RPS17 TANC2 SS18L1 UBR1 RPS11 UBP1 PARD3 EEF2 AMZ1 SNW1 GPBP1 TMSB10 RPL18A TBC1D16 DAD1 RPL5 SPPL3 ZKSCAN1 PKIB TPD52L2 XYLB VAV2
NUCKS1 ARPC2 CCAR1 RPS6KB1 PPHLN1 SRP14 RPS12 PABPC1 RPL3 CCT5 PTMA GTF2I HECTD1 EPS8 ECI1 ATP9A SLC25A2 MYH14 HARS1 GLG1 SENP5 SLC19A1 APPBP2 HRNR PTPN3
CMIP PARP4 PRKX RPL10A BZW2 RTN4 CREBBP CHLSN ATP6V0E1 CALR H2AZ1 VDAC1 SENP2 POLR1B TM7SF2 LGALS3 YY1 GAB2 HSPB1 PRPF40A GRAMD1A PUM1 TUBA1B COL4A5 RPS27A
SULT2B1 ATAD2 CEP135 LRRC8B LGALS3BP MBNL1 PSMA5 SRPK2 NFATC3 UBE2Q2 PIP5K1A PRKAR2A PTPRK CDT1 GPR137 TMEM141 TPI1 ROBO1 RPL35 PDIA6 SEPHS2 KCMF1 CD47 AP1S3 RANBP2
MPP2 UBC SLC4A2 WASHC4 KYNU PPM1G S100A11 SEZ6L2 GATAD2B NHS CENPB RAB3D KLHDC10 NDUFAF6 CSNK2A2 DAAM1 CDYL2 XIAP PPIB TENT4B ANKRD28 FAM222B ELF4 TRPM7 HDLBP
KDM5B RPL32 PRKAR1A EEF1D VPS72 RPL34 DIS3L2 MAP4 UGDH NDUFV1 SHISA9 CDC42 RPLP1 MAP4K3 RACK1 UBE2K RBM47 CEP89 FBXW11 PPP2R5C EPCAM COPE NEK11 PPP1R21 MDK
DCLK1 HSP90AA1 MED13 SETBP1 FTH1 NOTCH3 HDGF RPS3 BABAM2 EPHA4 COX5B RNF114 PPM1D MACROH2A1 TRIM33 XPO1 NAA25 CLPTM1 ITGA2 ARL6IP1 ZXDC CAPRIN1 APBB2 PPP1R12A RNF103-CHMP3
NBPF11 MAPKAPK2 ERBB4 PARN GPD2 SPATS2 RPS2 BAZ1B BMP7 HSP90AB1 PLCH1 TMEM65 CCT7 ZMYM2 FKBP3 MAP4K5 CCND1 QSER1 METAP2 ZNHIT1 ITPRID2 BSG RPL37A BUD23 RPL15
PRKD2 IQCK PHTF2 WASL PTPRA KAZN SLC9A2 COBLL1 TTC3 CCNI MRPL13 DSTN ZNF592 CASK SMAD3 YIPF5 ACTN1 TOP2A SUPT3H ILF2 RPS29 USP4 CTSD GMPS XBP1
STAT1 YAP1 ABL2 LARP1 MAVS PSMD12 NUP62 MLXIP PSMB5 DDX46 RPL19 DIP2B TRPS1 ABL1 EEF1A2 DNAJC5 BRIP1 NSD1 GNAI2 HM13 RPL11 CUL3 RFX7 TMEM120B DOCK5
ALKBH5 RAD51C DENND2C FOXK1 SKP1 YWHAE USP12 RPL7A COMT IPO4 KPNB1 CALM1 SSH2 TOMM20 NPEPPS LAMC1 NAGLU SLC25A21 ERG28 RPL23 FOXO1 RPL18 RPS16 SMARCA4 ERBIN
GTF2F2 PCNX4 RPLP2 MKLN1 NCOA3 PHACTR2 PERP TUBB4B FBXW7 SMARCC1 PRMT1 PFDN5 NHP2 CTBP2 GINM1 DCAF7 ZNF280D LY6E AP1M2 RC3H1 RPS23 UBL4A KPNA6 AHCYL1 TLK1
CSDE1 SSR2 RPS24 NSD2 SUCLG2 TRIO EXD3 AK3 DLGAP3 GNAS FAM13B KRT80 PSMD6 WWP2 MTDH CXXC5 IRS1 TRIM28 RPL23A PKM ENOSF1 SLC16A7 SLC44A2 MRTFA SFXN1
PLD3 HSPA9 MSI2 BCAP31 ZMYND8 S100PBP GPBP1L1 PARK7 BTN3A3 LOC112694756 STAU2 EMSY PRICKLE2 MARCKSL1 ANKRD44 TNPO1 DHTKD1 ATP1B1 SLC9A7 GPHN COX8A TP53 RPS18 ELP4

Down-regulated or lower (499):
POM121C, DST, CTNND2, TBC1D9, CELSR1, PPP2R5A, MACC1, VRK1, UBR3, LMNA, SYT1, HIVEP3, COG7, MAPT, EEIG1, IGFBP5, CADM1, HEATR1, ELAPOR1, MAST4, FANCL, DPP3, TMTC2, TAC4, PACS1,
SCRN1, NFYC, LPGAT1, HIF1A, RMDN1, RNPS1, IGF1R, ZNF652, DNAJB6, CARMIL1, GNPDA1, PDLIM5, STARD13, NRCAM, UBE2Z, NOS1AP, S100A14, MAGI3, DDX39B, PIK3C2A, KLHL5, RAB7A, BCAS4, GCC2, AGAP1,
BOD1L1, CHD1L, ARIH1, SENP6, ELP2, PTPN9, CDK6, CPEB2, ACACA, THRB, RBL2, IFI6, PEDS1, HSDL2, PPM1E, MGAT4A, SECISBP2L, UBAC2, CBFB, KDM3B, CUL5, FANCM, FKBP5, ENSA, RPS6,
RPRD2, CALCR, MACF1, CHD4, BMPR2, PCMT1, OLA1, ATRX, ZDHHC24, NAV3, KLHL22, HECW2, VMP1, SPTSSB, DSCAM, SMCHD1, GALNT10, PARD6B, DOCK6, BDP1, FKBP15, MPV17, PRSS8, HELZ, KRT8,
ALG13, SPSB1, COG5, PTK2, FDPS, GPR137C, WDHD1, KANSL1, TBC1D12, B4GALT1, ARFGEF1, APMAP, CLIP1, FCHSD2, SRSF11, GBE1, FAM174B, UBE4A, SEC62, SYNE2, CFAP44, ZC3H13, NBAS, MYBL1, TMEM165,
SPICE1, WDR70, NMD3, FZR1, PAWR, SLC9A1, ITPR1, ARFIP1, CUX1, ARHGAP1, NFKB1, N4BP2L2, PCED1B, ESRP1, FTO, UGCG, GRB2, SLC24A3, SAMD12, SLC7A5, BPTF, HDGFL3, CDIN1, RTN3, CCDC47,
SRRM2, EXOC6B, DIAPH2, FAM120A, CLSTN1, USP15, PTRH2, SQSTM1, DCDC2, AQR, PLCB4, HMCN1, IGBP1, IFITM3, KRT19, LRBA, EPC2, NPDC1, USP21, ZC3H8, GOLPH3, ADCY9, RNF213, JAK1, YLPM1,
SOX4, ZNF33A, MDGA2, RABGAP1L, CDC50A, UVRAG, KIAA1217, COPB1, CHCHD3, RAB31, NAP1L4, FBXL17, EPS15, EPS15L1, ECHS1, CENPP, FAM168A, IGF2R, ANAPC5, NDUFA1, FTCDNL1, SOS1, ANKRD36, MYOF, TJP1,
ZHX2, RHOD, AIFM1, ADARB1, VAPB, RNF216, FAM168B, CLIC4, HOMER2, GOLGB1, ZNF251, GOLGA1, GPR157, SKAP2, RAB3GAP2, SEMA3C, BRD3, DOP1A, R3HDM2, TMBIM6, GAREM1, PNKD, POLR2A, MAPK1, NCOR1,
NCKAP5, XPO4, RSL1D1, ZNF394, FLOT1, CCDC191, LPCAT1, PRRC2B, UBR5, TOP1, USPL1, RAD51B, YIPF6, VEGFB, UBN1, CENPF, CAND1, THOC2, CA2, POLR1A, EMP2, RERE, MCCC2, MECP2, BRWD1,
SCUBE2, XPR1, CCDC170, VEZT, KDM2B, MROH1, ZNF609, ESR1, BRMS1L, PAIP1, SYCP2, ARID2, DENND1B, PTEN, SND1, ARNT2, KRT18, CAMKMT, VTI1A, GLYR1, POC5, EVL, SP3, RASSF8, PRKAG1,
GLCCI1, CDH15, COX6C, KRCC1, AMMECR1, RABGAP1, MREG, IQANK1, CELSR2, ARID5B, LURAP1L, BAZ1A, BTG1, FHIP1A, IDH2, MAD1L1, ABI1, MEAK7, PIAS1, ESD, RTN4RL1, CDH18, LYPLA1, JMJD1C, CLOCK,
SLC38A2, PHC3, TOM1L2, RNF149, TM2D1, CEMIP2, ZNF37A, RABEP1, ISG15, CREB3L2, CDK13, DCAF5, TRIM37, TMEM164, LAPTM4A, NACC1, NSMCE2, UCHL5, RIMS2, IGSF1, CNOT9, LARP1B, AGR3, ST8SIA6, FRS2,
GOLGA2, NCOA6, CCNT1, CDC14A, TMEM64, MPDU1, UTRN, ANK3, SETX, NFX1, ZNF718, RCOR1, FGF13, ST7L, LRMDA, SYK, SETD7, SLF1, PIK3CB, WWOX, TSG101, HEATR6, PTPN13, CAV1, SLC7A2,
MYO5C, CNKSR3, LDLR, NCKAP1, GPATCH8, ARHGAP11B, LCORL, RGS17, SLX4IP, PDZRN3, ASH1L, CCDC6, NFE2L1, TRIP12, LRP1B, STK38, GSE1, OSBPL9, EHMT1, SYTL2, XRN1, AREG, MIDEAS, STRN3, SLC39A6,
ZNF91, SMURF1, ARF5, IPO9, RIPOR3, SPOP, TPM4, SPG11, ADAMTS19, RPL13A, TMCC1, ELOF1, PODXL2, SPIDR, FRYL, ATP6V1A, GAPVD1, TRIM11, STK24, NME3, TRAPPC9, LMTK2, NPAS3, TASP1, UBL3,
AK1, DIDO1, MACROD2, ANO10, KHDRBS1, VPS13C, ABCC5, ABHD17C, SYTL4, TNPO3, CEACAM5, LYPD6, GREB1, BRD4, MCCC1, TRIM27, BTBD9, RNF130, MON2, TIAM1, SLC75A1, MTSS1, GFRA1, PIP4K2A, JARID2,
SAPCD2, OSGIN2, MAML3, SLC2A10, FRA10AC1, ATP2B4, BCAS1, XRCC4, GRHL2, CCDC32, RRP12, MINK1, TASOR2, EIF4G1, ZC3H14, HELZ2, RALGAPA2, CD44, ENTPD5, RPTOR, GATA3, MRPS31, BCAS3, NHLRC2, WASHC5,
GAN, WDR26, IL17RA, NAA15, ABHD18, TCF25, PPP2R1B, TATDN1, TSC22D2, PLXDC2, LPP, GNAQ, DLC1, BLM, BLTP3B, NRG3, GTF3C1, ATRNL1, EIF2AK2, TBC1D15, PPIG, UBAP2, PKN2, ARRB1, LMBR1,
CMC2, AGFG1, HSP90B1, HS3ST3A1, MAP3K1, MLLT10, VPS13B, IQCN, SVIL, LLGL2, PPP4R1, BAG3, LUZP1, LIN7A, RMND1, RERG, SULF2, YAF2, MALRD1, RNF13, ZBTB35, COA1, MYDGF, ZNFX1
